Set: CHUK knockdown 96h A375
Species: Homo sapiens
Database: Enrichr library L1000 Kinase and GPCR Perturbations
Set type: genes differentially expressed after knockdown, knockout, mutation or overexpression of the named gene
Resource: https://clue.io/

Up-regulated or higher (300):
VIM OR7A10 HCFC1 GJB3 ICMT CNGB1 SHH PCDHB17P NEIL1 CORIN HTR7 POLD4 NEUROD4 GRK4 NR2C1 IL12A PIWIL2 RABEP2 DHX34 KIR2DL2 CAPN1 SUGP2 ZER1 CYRIB PPFIA4
SIGLEC8 PLXNB1 EVC RAB27A RBPJL STRN VPS13C NEUROG3 SLC22A11 C22orf31 NDST1 SLC22A13 KLHL1 AVPR1A QTGAL FETUB SARDH MASP1 EXOG PDIA5 GIPR DPY19L1P1 TBC1D13 CNGA3 PCSK6
PLA2R1 ZNF221 HS6ST1 NRDE2 TEX12 APC GATA2 ZNF391 SETD2 LOC92249 CHRNE PRMT8 OSBPL7 TRAK1 ESPN MAG CLN8 SH2D3C CEP250 SPATA31C2 CDHR5 LOC100507164 HCN2 ZBTB7C RGR
S100A6 SGPL1 CAT SLC28A1 STK10 PSEN2 TEX13B SLC37A4 LBX1 GRM1 MYO7A CDKL3 PPME1 CYP2D6 OR2H2 MBTD1 SLC9A2 SLC30A4 ARHGDIG HNRNPDL GCGR TSSK1B VPS53 PAQR5 NEU2
GRIK5 PDX1 CYP2W1 NPY4R RAD21L1 ZNF571 SETD4 EPHA1 NOX3 CMKLR2 GDAP1 SLC6A9 PPIA FOXD3 KIR2DL1 SLC22A2 FSTL4 PLCB2 KCNAB3 CHRND H2BC3 HLCS SGCD MAU2 SCCPDH
C22orf46P CDK13 LY6G6E MIR600HG DEF6 LOC100134713 PRRC2B CDH16 LOXL1 LDHB EGFR RPL23AP53 INSR CACNA1B ID2B CCDC22 PPARD ATXN7L1 DCTD PRKX FBXO24 PIK3CG WNT8B NTSR2 NAT8B
GRTP1 MDM2 GPR75 CDK5R1 CDKL1 EPM2A GRIN2C MAPRE3 CHRNA4 C5AR2 RIC3 HOXD3 ADAMTS7 MRPS18C CPLX2 ADRA1A TAL1 FOXH1 GPR45 ELP6 AGTR2 SMYD5 XCR1 PDCD1 ZZEF1
IGH TCP10L CYP2R1 ZNF76 NR2F6 KIR3DL3 USP34 LOC441204 BMP1 ZNF84 RAB40A PSG3 GRIP1 KHK CDH18 TECTA KIR2DS2 TKFC PMS2P4 IFNA6 GTF3C5 MMP24 ACVR1B DAB1 NPHS1
CLCNKB AVPR2 TTLL3 WNT16 RNF32 PLCH1 FGFR4 SULT1E1 FASLG PAX8 FSCN2 UNC93A KRT36 PAK1 KRT34 UBE2L3 PABPC3 LRRN2 ACKR5 KCNQ4 CYP2U1 TFE3 LINC00588 AKAP5 LINC01963
PDE4D ATP13A1 TCTN1 LIM2 IDUA CTIF ZNF614 MVK MOG LPAL2 LFNG HCN4 ARHGAP1 PPP4R3B GARNL3 ZSCAN32 GALR1 MTMR9 TSPAN9 SLC12A4 RAB9BP1 PSG9 DCAKD ZCWPW1 IFT54
GNRH1 SLC35H1 HGD SERPINE1 PHAF1 HDGFL3 KSR1 SEC14L4 ZNF839 RECQL5 CXCL2 SLCO1A2 HNF1A SNAP25 MAPK8IP1 MINDY2 MGAT5 CEP164 SLC2A4 PSG6 SEC24D RPGRIP1 RPS13 TEF CFAP44
LOC729164 LAMA1 RAB11FIP3 VENTXP1 KLHL22 WDFY3 GEMIN7 PSD4 NIPAL3 KIR2DL5A CCT8L2 SEMA3D FTSJ3 EPCIP MOS TBL1Y SLC25A4 HRH2 TEP1 SLC26A1 INTS3 SGMS1 TSKS RAPSN SLC31A2

Down-regulated or lower (299):
SLC35D2, CPSF4, UMPS, JAK3, ADGRB3, EIF3A, NFKB2, KCNMB2, FBXL18, SLC25A14, RRP12, NFATC1, POT1, H2BC13, WAPL, TERF2IP, PRKACA, PPP1R2, PLAA, LGALS13, EFNA2, SLC35B1, CSN1S1, CFAP70, PLEKHH3,
ABI2, RNF185, SP3P, PLA2G3, CYP7B1, GJA9, OR1G1, TOP3A, PAPOLB, PRELP, IFNW1, ART4, SMIM2, LRRC75B, RNF31, MTOR, RARS1, LOC100130331, PBRM1, F2RL3, RPE, SLC22A14, RPS15A, AGFG1, SRBD1,
OR1E1, CDX2, RB1, CCDC144A, LRRC20, OR2J2, ELAC2, BECN1, WRNIP1, KRT37, GAD2, DUX1, CCDC134, GTPBP10, NTHL1, SLC5A4, BMP3, AMOT, CCDC28B, OR11A1, DSTNP2, RPS3A, ZNF157, GRIP2, PRPF40A,
SLC25A30, GDF11, PAX4, VPS16, PLEKHG6, FAM110D, SLC19A4P, SOX2, ETV3, DKFZP434A062, GABRB2, OR2S2, PRO2012, PHKB, RNF17, RFC1, TES, ERCC2, FLJ20712, USP29, KRT38, OR1A1, FKBP6, FLJ21369, ENOX2,
PRORP, KRTAP5-9, GAS8-AS1, ZNF205-AS1, TTC12, CRYGA, OR10C1, MAS1, CRK, C3orf36, NABP2, TAAR3P, FLJ11710, RBM48, PARVB, SQSTM1, LIMD1, KRT32, EXOC6B, RPL39, TAS2R14, CR1, EIF2B3, TCF20, HOXA3,
SLC13A4, SLC39A9, DSCR4, DIAPH2-AS1, FOXE3, ACTN3, BAZ2A, TAF4, TINAGL1, GUCY2F, ATP6V0A1, DMWD, RPS6, RNF40, TMPRSS5, RGSL1, CCL16, MLX, GLOD4, NT5M, RPL30, DDR1-DT, ANKRD26, PPP1R3A, CDKN2D,
KRT19P2, MYH4, TNFSF8, OR6A2, EPS15L1, PRDM11, SCN7A, STAMBP, R3HDM1, CCDC33, GABPB1, TMED10, OCLM, REM1, MYBPC3, EPHA3, SLC4A5, BMP8B, PRAMEF11, MRPS22, GNAT1, TAS2R13, GABRQ, OR2B6, IL22,
ZNF343, IFNA10, SMAD9, MAPK9, CABP2, GABRR2, SAP130, LZTS1, FAM90A1, POU3F4, RPLP0, HERC3, PSME1, TMSB10, IFNA14, HFE, DNAH6, LOC100130354, DPH5, ZCCHC4, ZNF324B, FBXW10B, FLJ11292, KMT2D, TRIM48,
POU3F1, PRLR, NUDT7, HRH3, BUB1, RNH1, RPS27, RNF114, B4GALT7, ANXA7, WNT6, RMND5B, ITGB1, CHRNB3, MTMR7, COPB2, ADAMTS8, CDK2, DLGAP1, UBXN1, ELOA2, OR7E24, ZBP1, TAS2R4, DDX50,
AFF2, UBE2C, OR7A17, CYSLTR2, AP4E1, RPS10, UBOX5, CDKL5, ADRA1B, AVP, EEF1G, PCYT1B, TFDP3, GML, IRS4, RARA, CRYGB, PTCH2, ZFP64, AIPL1, DCAF15, SEMA4F, LMAN2, HCG4B, SLC1A7,
CHIA, ABCC9, RPS29, TEX41, GRIA4, LOC100131298, KCNA2, PPIE, CCNH, TACR1, TRPM1, H4C13, CDC25C, EPHA5, TMEM39B, RPS2, C5orf22, ACSM1, OR10J1, IKZF4, POU6F1, OPRK1, GRIK3, FAABTP, LOC80054,
CRYBA4, TFAP4, LINC00474, LRRC37BP1, LYZL6, ICAM2, DNAI2, GPATCH3, TRAF3, DUS2, PSIP1, IARS2, OR12D3, RPS12, CNTNAP3B, CHAT, POU3F2, TBX6, NOS1, FGF16, RPLP1, ACOT11, P2RX2, GABARAPL3
